TRIM28_knockout_301_GSE32224
Homo sapiens, Enrichr library Kinase Perturbations from GEO

Study: GSE32224
Set type: genes differentially expressed after knockdown, knockout, mutation or overexpression of the named gene
Resource: http://www.ncbi.nlm.nih.gov/geo/

Up-regulated or higher (300):
PIK3CA, UPK1B, MAN1A1, GPR157, UBL5, ASTN2, KRT15, CCDC71L, HSD17B4, DYNLT1, AK7, CDR2L, BCLAF3, TRPV2, CCDC66, NXNL1, TRABD2B, CCNDBP1, NFKBIA, ZBTB24, GPR34, CDKN2D, C19orf12, RAB22A, FES,
HACD2, LEPROTL1, CPNE5, KRT86, ZFPL1, PTPRH, AFTPH, RTN4, NSG2, SRC, ACADM, CAPN10, UBE2J1, ACTR10, OAS1, MTHFS, PRKRIP1, NARS2, CIMIP2A, PAFAH1B2, PPTC7, VPS28, JMY, H1-2, RRAS2,
DPT, GRB7, ANKRD55, CTCF, ACOT4, NMBR, RHOQ, BLTP2, ALDH3A2, ALDOA, DRD1, PRKX, NAT8B, CCL22, SLC6A20, ABI1, SFMBT1, SCAP, ZDHHC20, CERK, CGNL1, KRT23, SERINC3, NPY2R, RABEP2,
DCTN6, PKD2, ATF5, SACK1B, WIPF1, CYP2S1, RIMBP2, L3MBTL2, RABGGTB, PAIP2, GDI2, ITGAL, MAX, PRNP, PIP4K2C, UBLCP1, SLC41A3, DIS3L2, OR13G1, FBXO31, ACO2, CNPY4, ZNF426, EIF1AD, CDX2,
OR8K1, KCNMA1, DDT, OR7G2, TNFRSF18, KLHDC7A, IBSP, SERPINA11, ADAMTSL3, RAB1A, RETREG1, ATP1B4, UBAC2, RDM1, SMIM17, SH3BGRL2, MOB4, LNPK, ABCA5, F12, IRAK3, TRAPPC6B, ZNF334, EPC1, RESF1,
OGN, SNX27, GALNT2, SP6, L3MBTL3, TMF1, UBXN2A, ZNF761, ZFAND6, TMEM185B, MYL6, ACMSD, GPR171, CISH, OR13C3, GK2, OR56B1, MS4A13, KIAA1191, MORC3, SPEF2, MRPS12, MGP, PITPNB, MAP3K8,
EIPR1, OSTM1, PAIP1, ZNF473, LIN7C, KAZN, EFCC1, KCNF1, CD200, WFDC2, FLII, RBMX, GPM6A, RNF152, RNF207, BRINP1, TRIM24, CCDC102A, GRAP, ZNF778, RPL37A, FBF1, SPN, ROCK1, IPO8,
STAG1, KLHL6, GSTP1, USP18, ATN1, ARL8A, FOXB1, YWHAH, IK, ZNF717, CNOT6L, OR52A1, SLA2, TMEM120B, SLMAP, TRIM31, C4orf33, TASP1, INSM1, CAB39, CD27, WNT8B, ZNF597, SYBU, TNFSF10,
PIP4P2, EN1, CRISP1, KLHL13, STAT4, FBN2, GTF2A1, FYN, TECTA, RGS10, SELPLG, SLC2A1, ZNF565, SUN2, NELFA, IL38, CTDSPL2, PCDHB11, RMND5A, RBPMS, SLC18B1, ITGA3, EIF4E3, TFAP2B, NECAP2,
MRNIP, FSD1, MGST2, FBXO32, M1AP, MTMR1, PDE6C, MFAP3L, PIPOX, RPAIN, MFAP1, UBE2U, DRAM1, CCDC174, OR10A5, LIX1, POFUT4, COL6A5, ZNF616, TRPM8, TP53I11, TRIM33, RNF166, DNAJB6, CABIN1,
C9orf152, CD72, DRC1, RESP18, SEMA7A, SMIM13, MINDY3, RPA1, LEP, CD164, NDUFAF7, KCNN3, SARS2, B9D2, PUM2, USP47, SOCS1, FUBP3, DCTN3, MAP2K4, LYSMD2, APAF1, CABP7, CCNC, GMPPB,
STAT6, KDM6A, WDR90, B4GALT4, CERS6, CACNG3, CHST11, RAB2A, ELAVL1, GPATCH11, UBFD1, BCAS2, UBE2E2, DNASE1L1, COX8A, RNGTT, SARS1, CHFR, GTF2IRD1, LCP2, SMPD5, SCAMP3, UBL4B, NTRK2, PATJ

Down-regulated or lower (300):
ISOC1, CARD19, KRAS, COLEC10, IRAK2, FAM110C, SLC9C1, GPR61, PTGFRN, PPRC1, TSR1, USF2, TPH2, MAST2, RPS6KA5, RNF138, FOCAD, BZW2, BOP1, KLF3, LHX8, ZNF668, CCR6, ATP5IF1, CD47,
ADGRA1, HEATR6, CPA5, LIME1, IL1R2, USP10, TRAF5, AQR, HMGCS2, FAIM, CTPS1, CNTLN, RIF1, ACSL4, OR51M1, TMEM158, SYNJ2, ZFX, ATP8B2, NDST1, IMPDH1, RPLP0, CFHR1, SETD6, ELP1,
MAGEA11, CLVS2, ALKBH4, NOCT, CYP24A1, NRROS, IQGAP2, MSLN, GAL3ST4, PITRM1, MRPL3, HNRNPD, LRRC8D, DIS3, AMPD2, TTK, MAP4K5, PRPF4, PPP4C, BBC3, DMAC2L, OR10A2, SHKBP1, IGDCC4, KPTN,
KIF6, TTF2, TTYH3, EIF2S2, NSD2, COQ2, MOSMO, PTGIR, MOGS, SPAG16, TPR, HID1, APOBEC4, MED28, BRIX1, ALKBH1, NTN1, LCTL, OR2L2, PPAN, KRT76, MCU, RAB10, ANKIB1, CYP2B6,
ST8SIA6, ANKRD7, DNAJC8, TUBA4A, HOXA2, NAP1L4, DHX33, BORA, OMD, MRPL19, PAM16, UGGT1, PPIC, FAM185A, ENO3, FMR1, PLK2, RGS16, NOC2L, GDAP1, ADGRF5, SIDT1, RPL15, TRMT1, RPL6,
PFKM, ANKRD34B, DUSP9, ASZ1, SOD3, CD9, IRF2BP2, SERTAD4, AMIGO2, BTAF1, IL15RA, SIN3B, MYC, SPOCK1, ITIH6, USP36, LMCD1, CNKSR3, EQTN, MAP3K5, TXNIP, SDC2, RXYLT1, EXOC6B, KNOP1,
RING1, SLC1A5, G6PC3, RBM15, KATNIP, UTP25, DTX1, MMP24, LUZP1, LRPPRC, ACSS3, SCIMP, UGT2A3, CILK1, RAP1A, SMURF2, KCNE2, UNC13B, PPM1B, ZNHIT6, SAG, BRMS1L, GAD1, PSAT1, KIAA1549L,
MALT1, CACNA2D3, OR56A3, KCND2, SLC17A7, NAA25, VOPP1, RPS16, SUGP2, CYP2E1, EEIG1, SAMD12, ZNF541, EXT1, ZFP36L1, HSPA14, DDX51, ATXN1, IGFALS, PRPH2, MYO19, NPM1, CLCN4, PRPS1, ERICH5,
RPL8, GNG13, TSSK2, TNIP3, EML1, STARD7, PPM1L, WDR75, TSPAN14, MSMO1, PSEN2, PNLIPRP1, IL27RA, MLST8, GPR137B, COPS7A, GYS2, RORA, CLUH, AIDA, PPID, PHAF1, NUAK2, FOXO1, RALGPS2,
MRPL35, USH2A, RFC1, STARD3, CERS2, IGSF11, RIOX1, FKBP9, CCDC61, SGMS1, SUB1, TLK1, THRSP, HOXD4, ALKAL1, FGF21, COLGALT1, TRIM28, OR2T6, PHACTR2, UBAC1, GABRA3, PRKCZ, CDIPT, PELP1,
FASTKD4, BPIFA1, PHTF1, TNFAIP6, POLR3D, MAPKAPK5, KANSL2, TSR2, ANAPC5, DDX17, OR56A5, DGLUCY, TMEM209, OR1E2, FDX2, WDR43, CLEC4M, NOAZFP, POLR3G, GTF2E2, FABP7, BAG6, PON1, NADK, RRAS,
GPR83, NKX2-1, POLR3GL, RCC2, SLC35E3, SOAT1, TMCC3, CHD1, INPPL1, ASB6, TJP3, GLRA4, NAPA, MAZ, POF1B, UBE3B, GADD45G, FOXK2, C5orf46, MMP3, LTBP1, SSRP1, FBL, FPGS, ADGRG2
